Gene list: LJP009 PC3 24H-sunitinib-0.37
Species: Homo sapiens
Database: Enrichr library LINCS L1000 Chem Pert
Set type: genes differentially expressed after treatment with a drug or compound
Resource: https://clue.io/

Up-regulated or higher (71):
NEBL CAV1 COL10A1 BPHL EPCAM GPM6B HSPD1 KAZN AURKA HTATIP2 SORL1 RCAN1 TOX3 CCN1 PLK1 PROM1 EGR1 KIF20A CXCL8 SPARCL1 CSGALNACT1 CHIC2 MT1G MYO1B PPM1H
ISG15 SFRP1 ADGRA3 MT1E PAWR SERPINA5 YES1 PODXL IGLL1 CLDN8 STK10 HACD1 COBL DRC9 MT1F NPY1R STOM VDAC1 PEG3 MTF2 UBE2S SERPINA3 ITGA6 MKNK2 MAGEA6
CCP110 SLC7A5 CKS2 RAP1GAP CAST SLC39A8 CCND2 MT1H MT1HL1 CCNB2 CHAC1 PCM1 H2BC12 CXCL3 RAP1GAP2 AKAP12 H2BC8 CXCL2 KLHL21 DKK1 MAGEA3

Down-regulated or lower (104):
- ACAT2 (acetyl-CoA acetyltransferase 2)
- AKR1A1 (aldo-keto reductase family 1 member A1)
- AKR1B10 (aldo-keto reductase family 1 member B10)
- AKR1C1 (aldo-keto reductase family 1 member C1)
- AKR1C2 (aldo-keto reductase family 1 member C2)
- AKR1C3 (aldo-keto reductase family 1 member C3)
- AKR7A2 (aldo-keto reductase family 7 member A2)
- ALDH2 (aldehyde dehydrogenase 2 family member)
- ALDH3A1 (aldehyde dehydrogenase 3 family member A1)
- ALDH3A2 (aldehyde dehydrogenase 3 family member A2)
- ANPEP (alanyl aminopeptidase, membrane)
- AQP1 (aquaporin 1 (Colton blood group))
- ARHGEF3 (Rho guanine nucleotide exchange factor 3)
- ARMCX3 (armadillo repeat containing X-linked 3)
- ARMCX6 (armadillo repeat containing X-linked 6)
- BCL6 (BCL6 transcription repressor)
- C1S (complement C1s)
- CA12 (carbonic anhydrase 12)
- CALML3 (calmodulin like 3)
- CAMK2N1 (calcium/calmodulin dependent protein kinase II inhibitor 1)
- CAPG (capping actin protein, gelsolin like)
- CD200 (CD200 molecule)
- CD58 (CD58 molecule)
- CDH6 (cadherin 6)
- CDK1 (cyclin dependent kinase 1)
- CFH (complement factor H)
- CHI3L1 (chitinase 3 like 1)
- COXFA4L2 (cytochrome c oxidase hypoxia associated subunit FA4L2)
- CPNE3 (copine 3)
- CSTA (cystatin A)
- CTSK (cathepsin K)
- CYP1B1 (cytochrome P450 family 1 subfamily B member 1)
- DDX17 (DEAD-box helicase 17)
- DPP4 (dipeptidyl peptidase 4)
- DPYD (dihydropyrimidine dehydrogenase)
- DPYSL3 (dihydropyrimidinase like 3)
- EIF4G1 (eukaryotic translation initiation factor 4 gamma 1)
- EMP1 (epithelial membrane protein 1)
- EMX2 (empty spiracles homeobox 2)
- ETV1 (ETS variant transcription factor 1)
- FIS1 (fission, mitochondrial 1)
- FXYD2 (FXYD domain containing ion transport regulator 2)
- GALNT6 (polypeptide N-acetylgalactosaminyltransferase 6)
- GPX3 (glutathione peroxidase 3)
- GSTT1 (glutathione S-transferase theta 1)
- HERPUD1 (homocysteine inducible ER protein with ubiquitin like domain 1)
- HMGA2 (high mobility group AT-hook 2)
- HNMT (histamine N-methyltransferase)
- HOPX (HOP homeobox)
- HSPA1A (heat shock protein family A (Hsp70) member 1A)
- IGFBP2 (insulin like growth factor binding protein 2)
- IGFBP5 (insulin like growth factor binding protein 5)
- IGFBP6 (insulin like growth factor binding protein 6)
- IQGAP1 (IQ motif containing GTPase activating protein 1)
- KLK11 (kallikrein related peptidase 11)
- KRT13 (keratin 13)
- MAB21L1 (mab-21 like 1)
- MARCHF6 (membrane associated ring-CH-type finger 6)
- MCL1 (MCL1 apoptosis regulator, BCL2 family member)
- MCM6 (minichromosome maintenance complex component 6)
- MN1 (MN1 proto-oncogene, transcriptional regulator)
- MTMR11 (myotubularin related protein 11)
- MYOF (myoferlin)
- NDRG1 (N-myc downstream regulated 1)
- NDRG2 (NDRG family member 2)
- NKX3-1 (NK3 homeobox 1)
- NUCKS1 (nuclear casein kinase and cyclin dependent kinase substrate 1)
- PEA15 (proliferation and apoptosis adaptor protein 15)
- PFKM (phosphofructokinase, muscle)
- PLCB1 (phospholipase C beta 1)
- PMM2 (phosphomannomutase 2)
- PNMA2 (PNMA family member 2)
- PPP1R3C (protein phosphatase 1 regulatory subunit 3C)
- PTGIS (prostaglandin I2 synthase)
- QPCT (glutaminyl-peptide cyclotransferase)
- RAB13 (RAB13, member RAS oncogene family)
- RBM47 (RNA binding motif protein 47)
- RGS5 (regulator of G protein signaling 5)
- RNASE4 (ribonuclease A family member 4)
- S100A8 (S100 calcium binding protein A8)
- S100A9 (S100 calcium binding protein A9)
- SEL1L3 (SEL1L family member 3)
- SETBP1 (SET binding protein 1)
- SFTPB (surfactant protein B)
- SLC25A46 (solute carrier family 25 member 46)
- SLC7A11 (solute carrier family 7 member 11)
- SPRR1B (small proline rich protein 1B)
- TCN1 (transcobalamin 1)
- THBS2 (thrombospondin 2)
- TM9SF3 (transmembrane 9 superfamily member 3)
- TMEM14A (transmembrane protein 14A)
- TMPRSS4 (transmembrane serine protease 4)
- TNFSF10 (TNF superfamily member 10)
- TOP2A (DNA topoisomerase II alpha)
- TOPBP1 (DNA topoisomerase II binding protein 1)
- TRAF5 (TNF receptor associated factor 5)
- TRIB1 (tribbles pseudokinase 1)
- TSPAN6 (tetraspanin 6)
- TTC28 (tetratricopeptide repeat domain 28)
- UBE2C (ubiquitin conjugating enzyme E2 C)
- WFDC2 (WAP four-disulfide core domain 2)
- WNT5A (Wnt family member 5A)
- XIST (X inactive specific transcript)
- ZNF395 (zinc finger protein 395)
